Gene set: CPC018 ASC 24H-niclosamide-10.0
Species: Homo sapiens
Database: Enrichr library LINCS L1000 Chem Pert
Set type: genes differentially expressed after treatment with a drug or compound
Resource: https://clue.io/

Up-regulated or higher (90):
- ABCA5 (ATP binding cassette subfamily A member 5)
- ABHD4 (abhydrolase domain containing 4, N-acyl phospholipase B)
- ACTL7A (actin like 7A)
- ACTL8 (actin like 8)
- AGPAT1 (1-acylglycerol-3-phosphate O-acyltransferase 1)
- AKIRIN2-AS1
- AKR1A1 (aldo-keto reductase family 1 member A1)
- AKR1C2 (aldo-keto reductase family 1 member C2)
- ALDH3A2 (aldehyde dehydrogenase 3 family member A2)
- ALG8 (ALG8 alpha-1,3-glucosyltransferase)
- ALMS1 (ALMS1 centrosome and basal body associated protein)
- ALPG (alkaline phosphatase, germ cell)
- AMPD3 (adenosine monophosphate deaminase 3)
- ARHGEF3 (Rho guanine nucleotide exchange factor 3)
- C5 (complement C5)
- CACNA1D (calcium voltage-gated channel subunit alpha1 D)
- CAPN7 (calpain 7)
- CBLL1 (Cbl proto-oncogene like 1)
- CCL25 (C-C motif chemokine ligand 25)
- CCND1 (cyclin D1)
- CDK4 (cyclin dependent kinase 4)
- CEP104 (centrosomal protein 104)
- CHEK1 (checkpoint kinase 1)
- CIZ1 (CDKN1A interacting zinc finger protein 1)
- CNMD (chondromodulin)
- COL1A1 (collagen type I alpha 1 chain)
- COLGALT2 (collagen beta(1-O)galactosyltransferase 2)
- CYP4A11 (cytochrome P450 family 4 subfamily A member 11)
- DHRS12 (dehydrogenase/reductase 12)
- DHRS2 (dehydrogenase/reductase 2)
- DNMT3L (DNA methyltransferase 3 like)
- DTL (denticleless E3 ubiquitin protein ligase adapter)
- DYSF (dysferlin)
- E2F2 (E2F transcription factor 2)
- EEF1E1 (eukaryotic translation elongation factor 1 epsilon 1)
- EIF1AX (eukaryotic translation initiation factor 1A X-linked)
- EIF3M (eukaryotic translation initiation factor 3 subunit M)
- FAM53C (family with sequence similarity 53 member C)
- FLT1 (fms related receptor tyrosine kinase 1)
- GATAD1 (GATA zinc finger domain containing 1)
- GATD3 (glutamine amidotransferase class 1 domain containing 3)
- GCAT (glycine C-acetyltransferase)
- GFPT2 (glutamine--fructose-6-phosphate transaminase 2)
- GHR (growth hormone receptor)
- GRM5 (glutamate metabotropic receptor 5)
- GRM7 (glutamate metabotropic receptor 7)
- GUCY1B2 (guanylate cyclase 1 soluble subunit beta 2 (pseudogene))
- GUF1 (GTP binding elongation factor GUF1)
- GYS1 (glycogen synthase 1)
- HIGD2A (HIG1 hypoxia inducible domain family member 2A)
- HLF (HLF transcription factor, PAR bZIP family member)
- HUNK (hormonally up-regulated Neu-associated kinase)
- IL15 (interleukin 15)
- IRF5 (interferon regulatory factor 5)
- ITGA4 (integrin subunit alpha 4)
- ITGA7 (integrin subunit alpha 7)
- ITGA8 (integrin subunit alpha 8)
- ITGB5 (integrin subunit beta 5)
- JPT2 (Jupiter microtubule associated homolog 2)
- KCNJ12 (potassium inwardly rectifying channel subfamily J member 12)
- KDM4A (lysine demethylase 4A)
- KDM4B (lysine demethylase 4B)
- MPC2 (mitochondrial pyruvate carrier 2)
- MYL9 (myosin light chain 9)
- NOX1 (NADPH oxidase 1)
- NTRK2 (neurotrophic receptor tyrosine kinase 2)
- NUP160 (nucleoporin 160)
- PID1 (phosphotyrosine interaction domain containing 1)
- PLCE1 (phospholipase C epsilon 1)
- PPP1CA (protein phosphatase 1 catalytic subunit alpha)
- PPP2R5D (protein phosphatase 2 regulatory subunit B'delta)
- PRNP (prion protein (Kanno blood group))
- PSG1 (pregnancy specific beta-1-glycoprotein 1)
- PTGES (prostaglandin E synthase)
- RAD50 (RAD50 double strand break repair protein)
- REX1BD (required for excision 1-B domain containing)
- SMC1A (structural maintenance of chromosomes 1A)
- SOX4 (SRY-box transcription factor 4)
- STEAP1B (STEAP family member 1B)
- TACC2 (transforming acidic coiled-coil containing protein 2)
- TALDO1 (transaldolase 1)
- TANC2 (tetratricopeptide repeat, ankyrin repeat and coiled-coil containing 2)
- VAV3 (vav guanine nucleotide exchange factor 3)
- ZNF783 (zinc finger protein 783)
- ZNF787 (zinc finger protein 787)
- ZNF79 (zinc finger protein 79)
- ZNHIT2 (zinc finger HIT-type containing 2)
- ZNHIT3 (zinc finger HIT-type containing 3)
- ZNHIT6 (zinc finger HIT-type containing 6)
- ZSCAN12 (zinc finger and SCAN domain containing 12)

Down-regulated or lower (77):
- ABCB6 (ATP binding cassette subfamily B member 6 (LAN blood group))
- ACADL (acyl-CoA dehydrogenase long chain)
- ADAM3A (ADAM metallopeptidase domain 3A (pseudogene))
- AJAP1 (adherens junctions associated protein 1)
- ANXA2P2 (annexin A2 pseudogene 2)
- ARF6 (ARF GTPase 6)
- ARHGAP25 (Rho GTPase activating protein 25)
- ASCL1 (achaete-scute family bHLH transcription factor 1)
- ASF1A (anti-silencing function 1A histone chaperone)
- ATP2B2 (ATPase plasma membrane Ca2+ transporting 2)
- ATP6V0E1 (ATPase H+ transporting V0 subunit e1)
- ATXN7L1 (ataxin 7 like 1)
- BCAT2 (branched chain amino acid transaminase 2)
- BHLHE40 (basic helix-loop-helix family member e40)
- CACNB1 (calcium voltage-gated channel auxiliary subunit beta 1)
- CALML5 (calmodulin like 5)
- CARTPT (CART prepropeptide)
- CD4 (CD4 molecule)
- CD58 (CD58 molecule)
- CD81 (CD81 molecule)
- CDC73 (cell division cycle 73)
- CDK13 (cyclin dependent kinase 13)
- CENPC (centromere protein C)
- CHD7 (chromodomain helicase DNA binding protein 7)
- CHL1 (cell adhesion molecule L1 like)
- CLSTN1 (calsyntenin 1)
- CNOT4 (CCR4-NOT transcription complex subunit 4)
- COL4A3 (collagen type IV alpha 3 chain)
- COPZ1 (coat protein complex I subunit zeta 1)
- CREBBP (CREB binding lysine acetyltransferase)
- CSTF1 (cleavage stimulation factor subunit 1)
- CUL3 (cullin 3)
- DCAF16 (DDB1 and CUL4 associated factor 16)
- DEPDC5 (DEP domain containing 5, GATOR1 subcomplex subunit)
- DGCR6L (DiGeorge syndrome critical region gene 6 like)
- DPY19L2P2 (DPY19L2 pseudogene 2)
- DTNA (dystrobrevin alpha)
- ELOA (elongin A)
- EML3 (EMAP like 3)
- EMX1 (empty spiracles homeobox 1)
- ERC2-IT1 (ERC2 intronic transcript 1)
- ETF1 (eukaryotic translation termination factor 1)
- ETV5 (ETS variant transcription factor 5)
- FLAD1 (flavin adenine dinucleotide synthetase 1)
- FYN (FYN proto-oncogene, Src family tyrosine kinase)
- GINS2 (GINS complex subunit 2)
- GNG5 (G protein subunit gamma 5)
- GPR88 (G protein-coupled receptor 88)
- HFE (homeostatic iron regulator)
- ICAM3 (intercellular adhesion molecule 3)
- IKBKE (inhibitor of nuclear factor kappa B kinase subunit epsilon)
- JMJD7 (jumonji domain containing 7)
- KNOP1 (lysine rich nucleolar protein 1)
- MACF1 (microtubule actin crosslinking factor 1)
- MAPKAPK5 (MAPK activated protein kinase 5)
- MEAK7 (MTOR associated protein MEAK7)
- MYDGF (myeloid derived growth factor)
- NRSN2 (neurensin 2)
- NRTN (neurturin)
- NTRK2 (neurotrophic receptor tyrosine kinase 2)
- NUP133 (nucleoporin 133)
- OR10J1 (olfactory receptor family 10 subfamily J member 1)
- PMS2P3 (PMS1 homolog 2, mismatch repair system component pseudogene 3)
- POP4 (POP4 ribonuclease P/MRP subunit)
- PTPN6 (protein tyrosine phosphatase non-receptor type 6)
- RAB27A (RAB27A, member RAS oncogene family)
- RAI14 (retinoic acid induced 14)
- RNMT (RNA guanine-7 methyltransferase)
- RPL39L (ribosomal protein L39 like)
- SRC (SRC proto-oncogene, non-receptor tyrosine kinase)
- STK38 (serine/threonine kinase 38)
- TCF20 (transcription factor 20)
- TM9SF3 (transmembrane 9 superfamily member 3)
- ZMYM2 (zinc finger MYM-type containing 2)
- ZNF813 (zinc finger protein 813)
- ZNF821 (zinc finger protein 821)
- ZNF83 (zinc finger protein 83)
